CPC018 HEPG2 6H-puromycin hydrochloride-10.0
Homo sapiens, Enrichr library LINCS L1000 Chem Pert

Set type: genes differentially expressed after treatment with a drug or compound
Resource: https://clue.io/

Up-regulated or higher (88):
ZNF862, MZF1, YJU2, DMD, EZH1, PLXNA1, DMWD, ALG12, NUP62, TRAPPC3, MVB12B, CRYGB, CYP2J2, ADD3, FAM120A, ADH5, S100A13, UBE2C, SLC22A1, ADRA2A, ZNF83, CRYGC, TMCO1, NPM1, MELK,
BMP10, CENPC, CRYGA, ADAM10, RTN3, THRA, C1orf35, FN1, ZNF821, MYO10, FBXL12, CCL25, CLDN15, SIKE1, EPOR, ZNF586, KIF5C, TJAP1, RFX1, APBA1, CYLD, CLCNKB, GHITM, IGHM, SLC14A2,
CREB1, PHGDH, PLXDC1, CYP51A1, CPS1, ANKRD10, SYK, SSTR3, PCK2, ELOVL2, PSMA7, MAP2K2, DICER1, UBQLN2, CFH, ADD1, REG1CP, CREM, GUF1, HS2ST1, GBP2, CD40, ADRA2B, C5, GEMIN4,
DDX10, HSPH1, RPL18, HSP90B1, APBB1, DKK3, EN1, ITGA10, TLCD3A, ARHGAP35, MAGOHB, ACO2, EIF6

Down-regulated or lower (33):
- CTNNA1 (catenin alpha 1)
- P4HTM (prolyl 4-hydroxylase, transmembrane)
- ARHGAP19 (Rho GTPase activating protein 19)
- CCT8L2 (chaperonin containing TCP1 subunit 8 like 2)
- GNB1L (G protein subunit beta 1 like)
- IPO13 (importin 13)
- BCL2L10 (BCL2 like 10)
- CCZ1 (CCZ1 vacuolar protein trafficking and biogenesis associated)
- NRF1 (nuclear respiratory factor 1)
- PARP1 (poly(ADP-ribose) polymerase 1)
- CYP1A1 (cytochrome P450 family 1 subfamily A member 1)
- OXCT1 (3-oxoacid CoA-transferase 1)
- ALOX5AP (arachidonate 5-lipoxygenase activating protein)
- FUT6 (fucosyltransferase 6)
- TJP1 (tight junction protein 1)
- WWC2 (WW and C2 domain containing 2)
- B4GALT3 (beta-1,4-galactosyltransferase 3)
- HIBCH (3-hydroxyisobutyryl-CoA hydrolase)
- DRD1 (dopamine receptor D1)
- ADAM17 (ADAM metallopeptidase domain 17)
- CXCR4 (C-X-C motif chemokine receptor 4)
- COPZ1 (coat protein complex I subunit zeta 1)
- ARMH3 (armadillo like helical domain containing 3)
- CHIC2 (cysteine rich hydrophobic domain 2)
- CR2 (complement C3d receptor 2)
- CHRNG (cholinergic receptor nicotinic gamma subunit)
- ARHGAP22 (Rho GTPase activating protein 22)
- HAVCR1 (hepatitis A virus cellular receptor 1)
- CGA (glycoprotein hormones, alpha polypeptide)
- GALR1 (galanin receptor 1)
- BNC2 (basonuclin zinc finger protein 2)
- COPB2 (coat protein complex I subunit beta 2)
- ACAA2 (acetyl-CoA acyltransferase 2)
